# CPC006 PC3 24H-amiodarone hydrochloride-10.0

Organism: Homo sapiens
Source: Enrichr library LINCS L1000 Chem Pert
Set type: genes differentially expressed after treatment with a drug or compound
Resource: https://clue.io/

Up-regulated or higher (23):
ABHD2, ABI2, ADH5, AK2, AMACR, AQP1, ARHGAP28, ARL2BP, BHLHE40, CA12, CCR9, CLDN7, CLN5, COL1A1, EHMT1, HNRNPH2, IGFBP1, IL13RA1, JAG2, NOS3, NOTCH1, PHKB, RELB

Down-regulated or lower (5):
AOX1, CHRNA5, ITCH, LPGAT1, SYNRG
